# medrysone-3403

Organism: Homo sapiens
Source: Harmonizome dataset CMAP Signatures of Differentially Expressed Genes for Small Molecules
Set type: small molecule perturbation
Association: gene-small molecule associations by differential expression of gene following small molecule perturbation
Measurement: gene expression by microarray

Increased expression (99):
BUB1, ZNF440, CYP24A1, HFE, PLCB3, ZBTB1, ZSCAN12, COL13A1, GPATCH4, LMAN1, FH, PACS1, PHEX, FAM204A, LZTS3, CDC14A, LOC100286895, PRDM2, LMNA, GNAT2, PTP4A3, VAMP5, HEXIM1, SEMA3G, GJB3,
TEF, STON1, PCSK6, SEC14L2, CYP17A1, ECE1, ACAA2, SLC35E2A, LUZP1, EXTL1, UTP14A, CLTA, KIF13B, SLC25A23, IGHA1, TP53I11, GK3, EFNB3, SERPINB5, SIGLEC6, CSF1, GFER, CD70, CRTC1, TK2,
SEMA3F, LPCAT4, CES2, RASSF2, CLCN7, NDST2, ICAM1, LARP7, RNF39, RAB3A, LY6G6C, MIA3, WNT6, CACNA1I, KRT19P2, BIN1, ALDH4A1, SUGP1, SHANK2, KLF7, DIMT1, OR12D2, LHX6, ELSPBP1, PCK1,
FKBP8, HHAT, TDRKH, GPLD1, POLM, OSGIN2, LPXN, TLE1, PIK3IP1, FDPS, MAPRE3, KCNJ5, GSAP, MLLT10, TM4SF1, NSD3, FLJ11292, EPOR, NOCT, MDM4, GABRR2, HIPK2, SCN1B, TAT

Decreased expression (97):
- ABHD18 (abhydrolase domain containing 18)
- ANKRD40 (ankyrin repeat domain 40)
- ASB8 (ankyrin repeat and SOCS box containing 8)
- ATG9A (autophagy related 9A)
- BBC3 (BCL2 binding component 3)
- BBS7 (Bardet-Biedl syndrome 7)
- BRAF (B-Raf proto-oncogene, serine/threonine kinase)
- BRIP1 (BRCA1 interacting DNA helicase 1)
- CABYR (calcium binding tyrosine phosphorylation regulated)
- CASD1 (CAS1 domain sialic acid O acetyltransferase 1)
- CEMIP2 (cell migration inducing hyaluronidase 2)
- CEP97 (centrosomal protein 97)
- CHKB (choline kinase beta)
- CHST10 (carbohydrate sulfotransferase 10)
- CHST12 (carbohydrate sulfotransferase 12)
- CILK1 (ciliogenesis associated kinase 1)
- CIT (citron rho-interacting serine/threonine kinase)
- CLDN9 (claudin 9)
- CRISPLD2 (cysteine rich secretory protein LCCL domain containing 2)
- DCP1A (decapping mRNA 1A)
- DGCR11 (DiGeorge syndrome critical region gene 11)
- DHRS3 (dehydrogenase/reductase 3)
- DVL1 (dishevelled segment polarity protein 1)
- DYNC2H1 (dynein cytoplasmic 2 heavy chain 1)
- EOGT (EGF domain specific O-linked N-acetylglucosamine transferase)
- EPB41L5 (erythrocyte membrane protein band 4.1 like 5)
- EPHA2 (EPH receptor A2)
- EPPK1 (epiplakin 1)
- EVPL (envoplakin)
- F3 (coagulation factor III, tissue factor)
- FAAP24 (FA core complex associated protein 24)
- FBXW12 (F-box and WD repeat domain containing 12)
- FBXW7 (F-box and WD repeat domain containing 7)
- FKBPL (FKBP prolyl isomerase like)
- FZD3 (frizzled class receptor 3)
- FZD6 (frizzled class receptor 6)
- GINS4 (GINS complex subunit 4)
- GLS2 (glutaminase 2)
- GRAMD2B (GRAM domain containing 2B)
- GTF2H3 (general transcription factor IIH subunit 3)
- GTF2I (general transcription factor IIi)
- GUSBP3 (GUSB pseudogene 3)
- HAUS6 (HAUS augmin like complex subunit 6)
- HIRA (histone cell cycle regulator)
- HSD17B11 (hydroxysteroid 17-beta dehydrogenase 11)
- INPP5E (inositol polyphosphate-5-phosphatase E)
- JUNB (JunB proto-oncogene, AP-1 transcription factor subunit)
- KCTD15 (potassium channel tetramerization domain containing 15)
- LCP1 (lymphocyte cytosolic protein 1)
- LRCH3 (leucine rich repeats and calponin homology domain containing 3)
- LRIG1 (leucine rich repeats and immunoglobulin like domains 1)
- LRRC49 (leucine rich repeat containing 49)
- MACIR (macrophage immunometabolism regulator)
- MAFB (MAF bZIP transcription factor B)
- MAPKBP1 (mitogen-activated protein kinase binding protein 1)
- MCUB (mitochondrial calcium uniporter dominant negative subunit beta)
- MOSPD3 (motile sperm domain containing 3)
- MSL2 (MSL complex subunit 2)
- NDRG4 (NDRG family member 4)
- NFS1 (NFS1 cysteine desulfurase)
- PRRG2 (proline rich and Gla domain 2)
- PTDSS2 (phosphatidylserine synthase 2)
- PTPN9 (protein tyrosine phosphatase non-receptor type 9)
- RAB5B (RAB5B, member RAS oncogene family)
- RAD54L (RAD54 like)
- RAMP1 (receptor activity modifying protein 1)
- RBL1 (RB transcriptional corepressor like 1)
- RFWD3 (ring finger and WD repeat domain 3)
- RIBC2 (RIB43A domain with coiled-coils 2)
- RIPK1 (receptor interacting serine/threonine kinase 1)
- RNF146 (ring finger protein 146)
- RPS6KA4 (ribosomal protein S6 kinase A4)
- SAV1 (salvador family WW domain containing protein 1)
- SH2B3 (SH2B adaptor protein 3)
- SIDT1 (SID1 transmembrane family member 1)
- SLC16A6 (solute carrier family 16 member 6)
- SLC20A2 (solute carrier family 20 member 2)
- SLC4A2 (solute carrier family 4 member 2)
- SPAG1 (sperm associated antigen 1)
- SSR3 (signal sequence receptor subunit 3)
- SUV39H2 (SUV39H2 histone lysine methyltransferase)
- TIMM50 (translocase of inner mitochondrial membrane 50)
- TIPRL (TOR signaling pathway regulator)
- TOPORS (TOP1 binding arginine/serine rich protein, E3 ubiquitin ligase)
- TRMT2B (tRNA methyltransferase 2B)
- TRPC4AP (transient receptor potential cation channel subfamily C member 4 associated protein)
- TSPAN15 (tetraspanin 15)
- TUBG2 (tubulin gamma 2)
- WARS2 (tryptophanyl tRNA synthetase 2, mitochondrial)
- WBP2 (WW domain binding protein 2)
- WDCP (WD repeat and coiled coil containing)
- WDR76 (WD repeat domain 76)
- XRCC2 (X-ray repair cross complementing 2)
- ZBTB3 (zinc finger and BTB domain containing 3)
- ZNF652 (zinc finger protein 652)
- ZNF721 (zinc finger protein 721)
- ZNF74 (zinc finger protein 74)
